Organism: Homo sapiens
Source: Enrichr library LINCS L1000 Chem Pert
Set type: genes differentially expressed after treatment with a drug or compound
Resource: https://clue.io/

Up-regulated or higher (84):
DKC1, BICD2, ADH5, DNTTIP2, ABCA4, IL27RA, FGFR1, DMWD, BCL10, CCL5, BHLHE40, MAPRE3, NABP2, CFAP410, CLEC4A, CALR, HNF4G, HESX1, AGO2, ATP6V0C, CTF1, CRTC3, CA4, AKIRIN2-AS1, CDC45,
RNH1, COLGALT2, BCL2L10, CCDC144A, JPT2, RBM15B, AKR1A1, DICER1, CNOT8, PRKAG2, CLDN7, FOS, GUF1, IGHM, IFI44L, GPATCH1, IQCC, ADCY2, CRY2, CCNH, BACE1, KIF5C, AAK1, HDAC6, GRIK1,
ATN1, LDLRAP1, BLNK, ADAMTS7, TANK, ENTREP3, MNAT1, EHMT1, AQP1, CRADD, GSTZ1, HNRNPDL, ATXN10, GREM2, ARHGAP19, ARHGAP35, PLS1, EN1, GCAT, COL1A1, BCKDK, APEH, CALU, APOE, PTK2B,
FMO2, C5, EIF4B, ARHGAP22, AMACR, HEMK1, EPB41L3, NOSIP, BMP10

Down-regulated or lower (42):
ABCE1 ABI2 ALDH9A1 ALDOA ANKRA2 ASAP2 C11orf71 CANT1 CASKIN2 CCDC59 CCNC CD7 CEP97 CFLAR CHML CLEC1B DKC1 DYNLL1 FGF2 FLJ11292 FPGS GJD2 IL6ST KLRC3 ME2
NCK2 PDE4DIP PICALM PIN1 PLA2G15 PPP2R5D PRCP RETREG1 RNMT TAF4B TERF2IP TMEM109 TP53BP1 TRAM2 USP6NL VCAM1 WEE1

Gene set: CPC020 HA1E 6H-BRD-K64517075-10.0
